# CPC017 A549 24H-eicosatrienoic acid (20:3 n-3)-10.0

Organism: Homo sapiens
Source: Enrichr library LINCS L1000 Chem Pert
Set type: genes differentially expressed after treatment with a drug or compound
Resource: https://clue.io/

Up-regulated or higher (50):
- ABCA1 (ATP binding cassette subfamily A member 1)
- ABCC3 (ATP binding cassette subfamily C member 3)
- ADRA1A (adrenoceptor alpha 1A)
- AGL (amylo-alpha-1,6-glucosidase and 4-alpha-glucanotransferase)
- ALDH1A3 (aldehyde dehydrogenase 1 family member A3)
- ALDH9A1 (aldehyde dehydrogenase 9 family member A1)
- ALDOA (aldolase, fructose-bisphosphate A)
- APEH (acylaminoacyl-peptide hydrolase)
- APOOL (apolipoprotein O like)
- ARHGAP28 (Rho GTPase activating protein 28)
- ASPH (aspartate beta-hydroxylase)
- ATP6V0A2 (ATPase H+ transporting V0 subunit a2)
- ATP6V0C (ATPase H+ transporting V0 subunit c)
- ATP8B2 (ATPase phospholipid transporting 8B2)
- ATXN2L (ataxin 2 like)
- BBS4 (Bardet-Biedl syndrome 4)
- BCLAF1 (BCL2 associated transcription factor 1)
- BRF2 (BRF2 general transcription factor IIIB subunit)
- CASP1 (caspase 1)
- CAT (catalase)
- CCDC25 (coiled-coil domain containing 25)
- CD8A (CD8 subunit alpha)
- CDC14B (cell division cycle 14B)
- CDK1 (cyclin dependent kinase 1)
- CEP76 (centrosomal protein 76)
- CLEC1B (C-type lectin domain family 1 member B)
- CLEC2B (C-type lectin domain family 2 member B)
- DNAJC15 (DnaJ heat shock protein family (Hsp40) member C15)
- DPT (dermatopontin)
- DUSP7 (dual specificity phosphatase 7)
- EPHA3 (EPH receptor A3)
- ESR1 (estrogen receptor 1)
- GGTLC1 (gamma-glutamyltransferase light chain 1)
- GRIP2 (glutamate receptor interacting protein 2)
- IREB2 (iron responsive element binding protein 2)
- ISG20L2 (interferon stimulated exonuclease gene 20 like 2)
- JMJD6 (jumonji domain containing 6, arginine demethylase and lysine hydroxylase)
- KDM3A (lysine demethylase 3A)
- KNG1 (kininogen 1)
- LLPH (LLP homolog, long-term synaptic facilitation factor)
- LRTM1 (leucine rich repeat transmembrane protein 1)
- MROH9 (maestro heat like repeat family member 9)
- MRPS2 (mitochondrial ribosomal protein S2)
- NMT1 (N-myristoyltransferase 1)
- NR3C1 (nuclear receptor subfamily 3 group C member 1)
- NRXN3 (neurexin 3)
- PLEKHH3 (pleckstrin homology, MyTH4 and FERM domain containing H3)
- PTPRF (protein tyrosine phosphatase receptor type F)
- PYY (peptide YY)
- SLC27A3 (solute carrier family 27 member 3)

Down-regulated or lower (41):
- ABR (ABR activator of RhoGEF and GTPase)
- ACKR4 (atypical chemokine receptor 4)
- ACSL5 (acyl-CoA synthetase long chain family member 5)
- AGK (acylglycerol kinase)
- AHCYL2 (adenosylhomocysteinase like 2)
- ALDOB (aldolase, fructose-bisphosphate B)
- AOC2 (amine oxidase copper containing 2)
- AP1S1 (adaptor related protein complex 1 subunit sigma 1)
- ARFIP1 (ARF interacting protein 1)
- ATP6V1E1 (ATPase H+ transporting V1 subunit E1)
- BCAT2 (branched chain amino acid transaminase 2)
- CCHCR1 (coiled-coil alpha-helical rod protein 1)
- CCL2 (C-C motif chemokine ligand 2)
- CENPE (centromere protein E)
- CPOX (coproporphyrinogen oxidase)
- CSNK2A2 (casein kinase 2 alpha 2)
- CXCR1 (C-X-C motif chemokine receptor 1)
- CYP1A2 (cytochrome P450 family 1 subfamily A member 2)
- DDX19A (DEAD-box helicase 19A)
- DDX27 (DEAD-box helicase 27)
- DKFZP434A062 (uncharacterized LOC26102)
- DTX2 (deltex E3 ubiquitin ligase 2)
- GRK6 (G protein-coupled receptor kinase 6)
- GUF1 (GTP binding elongation factor GUF1)
- HDC (histidine decarboxylase)
- HUS1 (HUS1 checkpoint clamp component)
- IKBKE (inhibitor of nuclear factor kappa B kinase subunit epsilon)
- IL22RA1 (interleukin 22 receptor subunit alpha 1)
- KRT10 (keratin 10)
- PHGDH (phosphoglycerate dehydrogenase)
- PLA2G15 (phospholipase A2 group XV)
- PRAMEF11 (PRAME family member 11)
- TBC1D31 (TBC1 domain family member 31)
- TM9SF1 (transmembrane 9 superfamily member 1)
- WASHC3 (WASH complex subunit 3)
- XPNPEP2 (X-prolyl aminopeptidase 2)
- ZKSCAN4 (zinc finger with KRAB and SCAN domains 4)
- ZNF132 (zinc finger protein 132)
- ZNF821 (zinc finger protein 821)
- ZNF83 (zinc finger protein 83)
- ZNF862 (zinc finger protein 862)
